Set: STK38L knockdown 96h HCC515
Species: Homo sapiens
Database: Enrichr library L1000 Kinase and GPCR Perturbations
Set type: genes differentially expressed after knockdown, knockout, mutation or overexpression of the named gene
Resource: https://clue.io/

Up-regulated or higher (300):
AAK1, ABCG5, ABHD17B, ACTR1A, ADAM17, ADCY10, AP1G1, APP, ARFGEF2, ARHGAP24, ARHGAP35, ARIH1, ARK2N, ARL15, ARSB, ART4, ASCL3, ATRNL1, ATXN2, ATXN2L, ATXN7, C10orf95, CADM4, CAMSAP1, CAPN5,
CCDC186, CCDC70, CCPG1, CD2BP2, CDC42EP1, CDH20, CDH7, CEBPE, CELSR1, CFAP410, CGGBP1, CHD5, CHPF, CHRNA4, CLPB, CNKSR2, CNTNAP3B, COL4A1, COX4I1, CPLX2, CREBZF, CRHR2, CRYBA1, CTAGE1, CTAGE11P,
CYBB, CYP2A7, DBNDD1, DEDD, DESI1, DHX29, DHX34, DIAPH2, DIS3, DNAJB12, DNAJC28, DNM1, DOCK5, EFNA2, ELK4, EPB41, EPB41L5, ERC2-IT1, ESRRA, EXOSC1, FAM120C, FEM1B, FEZF2, FGF12, FGF18,
FLJ13224, FN3K, FOXB1, GABPA, GABPB1-IT1, GABRA3, GABRQ, GAD2, GALNS, GALR2, GBF1, GCNT2, GHITM, GJA5, GLE1, GNAQ, GOLGA1, GOLGB1, GORASP1, GPLD1, GPR135, GPR4, GRID2, GRIK3, GRIN2D,
H2AC16, HIC1, HIF1AN, HIPK3, HK1, HLA-DOA, HUWE1, IDE, IGH, IGHV5-78, IGLV6-57, IL17A, IMPG1, INO80B, IQSEC1, IREB2, ITGB1, ITSN2, KCNA2, KCNA3, KCNJ10, KCNJ13, KCNV1, KCTD13, KIDINS220,
KIR3DX1, KLK15, LARGE1, LATS1, LBX1, LDHAL6B, LFNG, LINC00588, LMTK2, LOC100093698, LONRF3, LPAR4, LRAT, LRRC3, LRRC37A4P, LTB4R, MAP2K5, MAP3K13, MAPRE3, MCF2, MCF2L2, MDM4, MED22, MEGF9, METTL2B,
MGAT1, MINDY2, MLL4, MLLT10, MLNR, MMP24, MRAS, MRTFA, MSH3, MTMR7, MTSS2, MUSK, MYO5A, MYO7A, NAG18, NCLN, NFX1, NIPSNAP1, NME8, NOP14-AS1, NOS2, NOVA2, NPAS1, NPTX2, NR2C1,
NR2E3, NR2F6, NUMB, NUP214, OPRM1, OR2W1, OR3A2, OR7A5, OSGIN2, PAPOLG, PCDHA3, PCYT1B, PDE7B, PDPR, PEX16, PEX5L, PHLPP1, PINK1, PKD2L2, POLL, PPARA, PPARG, PPIL6, PPY2P, PRDM2,
PROC, PRR14, PRRC2B, PRRG2, PSEN1, PSEN2, PTENP1, PTPN11, PTPN9, PTPRJ, PTPRS, PURG, RAB30, RAB40C, RASA3, RASAL2, RASSF8, RC3H2, RECQL5, RGR, RGS7, RMDN3, RNF40, ROCK2, RPAP1,
RPGRIP1, RPS15, RPS27, RPS28, RRN3P1, SCARB1, SEC61A2, SEMA4G, SERGEF, SKIL, SLC17A4, SLC25A42, SLC7A5, SLIT1, SMAD4, SMAD6, SNRNP200, SOX2, SPAM1, SPAST, SRC, SRRT, ST3GAL5, STAU1, SUPT20H,
TAOK2, TAP2, TAPT1, TBC1D22B, TBR1, TBX4, TCTA, TGFA, TLL1, TLL2, TLR1, TLR4, TLR6, TLX2, TMEM94, TMOD2, TRAF3IP2, TRIM62, TRMT44, TRPC5, TUBGCP4, TULP1, UBE2H, UBIAD1, UBTD1,
UNC119, USP49, VENTXP1, VPS9D1, YTHDC2, ZBTB3, ZER1, ZMYM5, ZNF155, ZNF221, ZNF224, ZNF234, ZNF286A, ZNF362, ZNF41, ZNF510, ZNF614, ZNF768, ZNF770, ZNF780B, ZNF804A, ZNF814, ZSWIM8, ZXDB, ZZEF1

Down-regulated or lower (300):
ABCD4, ADAM22, ADAM7, ADAMTS13, ALPI, AMOT, ANKMY1, AOC4P, ARMCX4, ARR3, ASMT, ATAD3A, ATG10, ATP8B2, BCKDHB, BIN3-IT1, BIRC5, BOLA1, BRCA1, BRD7P3, BRF1, BTBD7, BTG4, C13ORF41, C14ORF56,
C1orf35, CACNA1I, CAPN2, CBFA2T2, CBX8, CCDC30, CCDC33, CCDC57, CCKAR, CCT2, CDADC1, CDC42BPA, CDCA8, CDK13, CDKAL1, CENPN, CEP170, CFAP74, CHD4, CHRNA6, CHRNB3, CHRNE, COG2, COL19A1, CPLANE2,
CRACDL, CRCP, CRHR1, CRISP1, CRYBA4, CSF2, DCAF15, DCLRE1B, DDO, DDR1-DT, DDX43, DEFB126, DENND6B, DKFZP434C153, DLGAP1, DMWD, DNAH2, DNAJC8, DPF3, DRD2, DRD3, DVL2, E2F1, EDA, EDDM3A,
EFR3B, EXOSC7, FAM106A, FAM224A, FAM66D, FBXO40, FEV, FGF22, FGF23, FLJ11292, FMO6P, FOXE3, FRMD1, FSTL4, GABRG3, GDAP2, GFRA3, GJA9, GMNN, GNL3LP1, GPATCH4, GPATCH8, GPR31, GPR45, GPX5,
GRB7, GRIA4, GRIN2C, GRTP1, GUCA1B, GUCY2D, H2AC15, H2AP, H2BC15, H3-4, H3C6, H4C2, HAP1, HECW1, HEXA-AS1, HOXB2, HOXC11, HOXC13, HSPA12A, HYDIN, IFNA10, IFNA16, IFNA2, IFNA21, IFNA7,
IFT56, IKZF2, IL33R, INKA2, INTS3, KANSL3, KCNA4, KCNAB3, KCNC3, KCNJ14, KCNJ9, KDM4C, KHSRP, KIAA1654, KPLCE, KRT19P2, KRT32, KRT35, KRT37, KRT76, KRT84, KRT8P12, KRTAP5-8, KRTAP5-9, KSR1,
L2HGDH, LAMA1, LENEP, LGALS14, LINC01558, LOC100130331, LOC100131532, LOC100131825, LOC100287483, LOC100506571, LOC202181, LOC440792, LOC647070, LOC729164, LOC729799, LPAL2, LRRC40, LY6G6E, MAGOH2P, MAPK4, MAU2, MCM3AP-AS1, MDFI, MGAT5, MIIP,
MIR600HG, MKRN3, MMP17, MMP20, MMP27, MPP2, MR1, MTMR10, MTMR8, MTNR1A, MTNR1B, MTRF1L, MYH15, MYL7, MYLK3, MYO19, MYO7B, NCAPH2, NDST4, NFIC, NMT1, NPAP1, NPFFR1, NPHP4, NPY2R,
NRF1, NSUN7, NUDT7, NUP54, OR1E1, OR2H2, OR2S2, OR6A2, OR7A10, OR7E24, OVOL2, PACC1, PAX7, PCDHB1, PDZD7, PGM5, PIN1P1, PIWIL1, PKDREJ, PLAAT2, POPDC2, POU6F1, PPP3CB, PPP4R2, PRDM9,
PRELP, PRKAG2, PSG11, PTGER1, PYGO1, PZP, QTMAN, RAD51B, RAD54B, RALY, RARB, RBM22, RBMS2, RDH8, RFX3, RGS20, RNF32, RPL5, RPN1, RPS3A, SCAF11, SFI1, SGSM2, SHBG, SLC66A3,
SMAD9, SP3P, SPTBN5, SRPX2, SS18L2, TACR1, TACR2, TARBP2, TAS2R4, TBC1D29P, TBL1Y, TCOF1, TEDAR, TES, TEX13A, TMEM238L, TMEM63A, TNFRSF25, TOP3A, TPT1P8, TRAIP, TRMT1, TRPC7, TUB, TXNRD3,
UBA3, UBE3A, UBOX5, UCP3, ULK4, UNC93A, USP53, VRK1, VWA7, WDR25, WNT2B, WRAP53, WSCD2, YIF1B, YY2, ZC2HC1C, ZFP36L1, ZIC4, ZNF197, ZNF280B, ZNF335, ZNF500, ZNF639, ZNF79, ZSCAN12
